Rofecoxib-3 mg/kg in Corn Oil-Rat-Heart-5d
Rattus norvegicus, Enrichr library DrugMatrix

Set type: genes differentially expressed in rat or human cells and tissues after a compound
Resource: https://ntp.niehs.nih.gov/drugmatrix/

Up-regulated or higher (314):
Abcb10, Abcc1, Acadl, Actn2, Adamtsl4, Add3, Adprhl1, Ahdc1, Akr1a1, Alas2, Anp32a, Anp32e, Arid2, Arl6ip5, Arl8b, Atp1b1, Atp5f1a, Atp5mc2, Atp5mc3, Atp5mf, Atp6v1c1, Atp6v1h, Babam1, Bach1, Bag3,
Baiap2, Banf1, Bckdhb, Bcr, Bhlhe41, Btf3, C13h1orf115, C20h6orf136, Camk2g, Camk2n1, Casq1, Casq2, Cavin1, Cavin3, Cbx6, Ccdc86, Ccnd2, Ccnt2, Cd36, Cd48, Cdc42, Cdh13, Cdk19, Chrna1, Cipc,
Cisd1, Cisd3, Ckm, Clic2, Cnot8, Col5a1, Cope, Copz1, Coq7, Coq9, Cox17, Cox6a2, Cpd, Cpne3, Crat, Csde1, Csrp3, Ctdsp1, Ctsd, Cul3, Cxxc5, Dcn, Ddi2, Ddit4l, Ddx24,
Ddx6, Desi2, Dlc1, Dram2, Dynll1, Dynll2, Echs1, Eef1b2, Ehd1, Ehd2, Ehd4, Eif3a, Eif4ebp1, Eif5b-ps1, Emc10, Emc2, Eml2, Eps8, Erg, Etfb, Fads3, Fbl, Fez2, Gadd45a, Gda,
Glod5, Glul, Gnao1, Got2, Gpatch8, Gpihbp1, Gsk3b, Guk1, Hddc2, Hectd1, Hip1, Hip1r, Hipk2, Hspa4, Hspa8, Hspb6, Hspb7, Hspe1, Idh3g, Il16, Immt, Inpp5a, Isg20l1, Itga7, Itgb1bp2,
Itm2c, Ivd, Jade1, Jup, Kansl2, Kcnk3, Klf6, Klf9, Kmt2b, Kmt2e, Kmt5a, Lamp1, Lamp2, Lamtor2, Ldb3, Ldhb, Lgals1, Lman1, Lmcd1, LOC100125365, Loxl2, Ltbp4, Lypla2, Magt1, Man2a2,
Map3k12, Mapk8ip1, Mbd3, Med1, Micos10, Mims1, Mpp1, Mrpl16, Mrpl18, Mrpl42, Mrpl43, Mrpl45, Mrps25, Msi2, Msl2, Mtch2, Mxd4, Myadml2, Myl3, Mylk3, Myo9b, Mypn, Nap1l4, Napa, Ndufaf8,
Ndufb5, Ndufb7, Ndufb8, Ndufs2, Nf1, Nfib, Nit1, Nlgn2, Nnt, Npm1, Nr0b2, Nr1d2, Nrep, Nt5e, Optn, Oxr1, Paics, Palm2akap2, Papola, Park7, Pcmtd2, Pdia3, Pdk4, Pdlim5, Pdp1,
Pdrg1, Penk, Pfdn1, Pfkm, Phldb1, Phospho1, Pi16, Pkig, Plcd1, Plcg1, Pln, Plpp3, Pnpla2, Pola2, Ppp1r18, Ppp2ca, Ppp3ca, Ppp3r1, Psma1, Psma4, Psmb3, Psmb7, Psmc2, Psmd12, Psmd4,
Psme1, Psme4, Ptp4a3, Pts, Pxmp4, Qki, Rab11fip5, Rai14, Ramp2, Rapgef5, Rasa1, Rbm25l1, Retsat, Rex1bd, RGD1561181, Rgs4, Rgs5, Rhoa, Rnf10, Rnf114, Rock2, Rpl12, Rpl23, Rpl29, Rps10,
Rps11, Rps20, Rps8, Rtl8a, S100a16, Serf2, Sertad2, Sesn1, Sgcb, Sh3bgr, Slc25a20, Slc25a4, Slc35f5, Slc4a4, Slc7a9, Snx33, Sod1, Sod2, Sox18, Spop, Srrm2, St3gal5, Stat3, Stx4, Stx7,
Dst, Sumo3, Swi5, Tcf4, Tcp1, Tcp11l2, Tjp1, Tle5, Tmed9, Tmem147, Tmem256, Tmem38a, Tnfrsf12a, Tnpo3, Tnrc6a, Tns1, Tor1aip1, Trappc5, Trim72, Tsc22d4, Tsn, Tubb4b, Txlnb, Txndc12, Ube2r2,
Uqcc2, Urod, Usp2, Usp28, Usp5, Vim, Wbp1l, Wbp2, Wsb2, Ybx1, Yme1l1, Zbtb7a, Zeb1, Zfand6

Down-regulated or lower (286):
Ccdc80, Tuba1b, Ppp1r3c, Cops4, Adam10, Rps17, Pdcd6, Snrnp27, Ppp1cb, Phlda1, Cox7b, Mdh2, Ifrd1, Lmod2, Trim35, Bmal1, Mmp14, Dmac1, Sltm, Xirp1, Cav1, Pdlim3, Myh9, Rhog, Slc25a3,
Mrps14, Dusp3, Klhl7, Wls, Cnn3, Acta2, Uqcrc2, Ibsp, Pabir1, Txnip, Gpx3, Acsl1, Sparcl1, Ccn2, Acsl3, Mgp, Hprt1, Akt1, Pde4dip, Psmd6, Tpm1, Dlat, Sorbs1, Ywhae, Rpia,
Alas1, Zfp36l1, Retreg1, Raly, Plpp7, G0s2, Calm2, Rangrf, Fth1, Bag1, Cd74, Ltap1, Fh, Klc1, Hspa5, Nme2, Myh11, Sulf2, Mknk1, Fhl2, Cops2, Vamp4, Slain2, Canx, Ube2b,
Flna, Ctbp1, Dyrk2, Slc38a2, Tppp3, Mrps35, Dnaaf9, Man1c1, Mrps23, Rab5if, Spink8, LOC100910973, Pnrc1, Anxa5, St3gal6, Bola3, Rps6, Dennd5a, Baat, Pklr, Bsg, Dhrs7c, Tagln2, Cs, Timm17a,
Prps1, Depp1, Atp5pb, Prp2, Marchf6, Rack1, Slc4a1ap, Tgm2, Dync1i2, Chmp5, Pla2g5, Psma6, C1qbp, Pkdcc, Aldh6a1, Hipk1, Tmem126a, Tmem14c, Gclm, Selenop, Gask1b, Acot13, Zfp638, LOC120101643, Sparc,
Timm10, Akap17a, Pacsin2, Atp5f1d, Ppp1cc, Cryab, Eif2b4, Timm23, Zfp410, Rbpms2, Ucp2, Acadm, Hikeshi, Tspan3, RT1-DMb, Enc1, Mrpl15, Decr1, Tnni3, Rd3l, Chpt1, Mtarc2, Kcna2, Slc16a1, Fundc1,
Mrps33, Ndufs6, Pmp22, Dot1l, Tacr1, Hsbp1, Mavs, Hadh, Pitpnb, Wdr1, Akr1b1, Sdcbp, Tmem222, Rnpep, Rpl10, Uqcrh, Plpbp, Gpc1, Eln, Ndufs7, Psmd2, Aqp7, Chordc1, Hrc, Dennd2b,
Acads, Arf4, Phpt1, Hadhb, Coq3, Babam2, Hmga2, Vegfb, Cpt1b, Rpsa, Dnaja2, Ankrd9, Tspan12, Ldhal1, Plat, Hk1, Faap24, Vdac3, Inhbe, Sln, Cox8b, Igfbp5, Hnrnpm, Nrbp2, Rpl32,
Fam111a, Nedd8, Cmc1, Ldha, Mcrip2, Wdr83os, Tnni3k, Miga2, Acta1, Churc1, Prdx2, Tmed2, Mrfap1, Ran, Fblim1, Atp5f1c, Mlip, Cltc, Tmem41a, Copb2, Gja1, Tyrobp, LOC690109, Smim7, Schip1,
Vdac2, Bzw2, Ankrd13c, Kank1, Tigar, Pdk1, Mtm1, Calm3, Selenow, Ywhah, Prdx1, Mtus1, Clu, Map4k3, Rheb, Sert1, Fos, Nexn, Adamts1, Rbis, Eif5, Ugp2, Clta, Kdelr2, Zfp36,
Nptxr, Atp6v0e2, Adora3, Ackr3, Pgam1, Coa5, Aifm1, Tnfsf12, Mpc1, Fhl1, Cebpd, Ifit2, Atf3, Ptcd3, Hmgn3, Smad5, Rpl6, Sdhd, Hspb8, Mag, Rbm39, Btg2, Chchd3, Tfrc, Gfm1,
Gstp1, Pdlim1, Selenof, Vegfa, Ankrd10, Rps3a, Egln3, Ccl6, Rbm10, Rrad, Abra
